# Digitonin-75 mg/kg in Corn Oil-Rat-Heart-3d

Organism: Rattus norvegicus
Source: Enrichr library DrugMatrix
Set type: genes differentially expressed in rat or human cells and tissues after a compound
Resource: https://ntp.niehs.nih.gov/drugmatrix/

Up-regulated or higher (351):
Abra, Acaa2, Acadl, Acot13, Acot9, Acsl1, Adi1, Akr1a1, Anxa1, Ap1s2, Aqp7, Arf4, Arl6ip5, Arl8b, Arpc1a, Arrdc2, Atf3, Atp1b3, Atp5f1c, Atp5f1d, Atp5mc3, Atp5mf, Atp5pb, Atp6v1c1, Baat,
Babam2, Bnip1, Bsg, Btg2, C18h18orf32, Cacybp, Casq1, Casq2, Cavin1, Cavin2, Cavin3, Ccdc167, Ccl2, Ccl6, Ccn2, Ccnd2, Cd74, Cdadc1, Cdkn1a, Cebpd, Chchd3, Chpt1, Chrac1, Churc1, Ciao2a,
Cidea, Ckm, Clu, Clybl, Cmbl, Cmc1, Copb2, Cops9, Cox14, Cox17, Cox19, Cox6a2, Cox7a2l, Cox8b, Csrp1, Cstb, Ctla2a, Cycs, Dars1, Dctn5, Ddit4l, Decr1, Degs1, Depp1, Dhrs7c,
Dnaja2, Dnajc15, Dohh, Dot1l, Dph3, Dpp7, Dram2, Eef1b2, Eif2s1, Eif2s2, Enc1, Esd, Fabp4, Fam162a, Fitm2, Fmc1, Folr1, Gadd45a, Gadd45gip1, Gatad2b, Gclm, Gdi2, Glod5, Glrx3, Gpihbp1,
Grpel1, Gstp1, Gtf2h5, Guk1, Gypc, Hadh, Hcfc1r1, Hddc3, Higd2a, Hikeshi, Hmga2, Hopx, Hprt1, Hrc, Hsbp1, Hspa8, Hspb7, Hspb8, Hspe1, Idh3g, Ifrd1, Immt, Iqsec2, Isoc2b, Itgb1bp2,
Jtb, Kcnt1, Kdelr1, Kgd4, Kmt2b, Lama4, Lamtor2, Laptm4b, Lcp1, Ldaf1, Ldhal1, Lgals1, Lias, Lmcd1, Lmod2, Lynx1, Lyz2, Macrod1, Maf1, Manf, Mcee, Memo1, Mgp, Micos10, Mif,
Mlip, Mob4, Mpc1, Mrpl15, Mrpl16, Mrpl3, Mrpl30, Mrpl32, Mrpl41, Mrpl42, Mrpl43, Mrpl45, Mrpl46, Mrpl9, Mrps14, Mrps16, Mrps18a, Mrps23, Mrps24, Mrps28, Mrps33, Mrps35, Mrps7, Msrb1, Mtch2,
Mtx2, Myl3, Mylk3, Nap1l4, Ndfip1, Ndufa5, Ndufaf3, Ndufaf7, Ndufaf8, Ndufb10, Ndufb7, Ndufb8, Ndufs2, Ndufs6, Ndufs7, Ngdn, Nit2, Nme2, Nme6, Npm1, Nsa2, Oxr1, Pabir1, Pccb, Pdcd6,
Pdk1, Pdk4, Pdlim3, Pecr, Per1, Perp, Pfdn5, Phpt1, Plaa, Plekhf1, Pln, Plpp7, Pmp22, Pnpla2, Pole4, Postn, Ppargc1a, Ppie, Ppp1ca, Ppp1r14c, Ppp2ca, Prdx1, Prph, Prpsap2, Psma1,
Psma2, Psma4, Psma5, Psmb10, Psmb3, Psmb4, Psmb7, Psmc2, Psmc4, Psmd3, Psmd4, Psme1, Psme2, Ptgr2, Ptp4a3, Pxmp2, Rab11a, Rab11b, Rab29, Rab5if, Rangrf, Rarres2, Rbis, RGD1561181, Rgs5,
Rhoa, Rhoc, Rnaset2, Rock2, Rpl10, Rpl10a, Rpl12, Rpl21, Rpl29, Rpl32, Rpl35a, Rpl39, Rpl6, Rps10, Rps11, Rps15, Rps17, Rps19, Rps20, Rps3a, Rps5, Rps6, Rpsa, RT1-Da, RT1-DMb,
S100a1, S100a16, S100a4, S100a9, Sccpdh, Scoc, Sdhd, Selenof, Selenoh, Selenop, Selenow, Serf2, Sertad1, Sgcb, Sh3bgr, Sirt5, Skic8, Slc25a20, Slc25a3, Slc4a1ap, Slpi, Smim3, Smim7, Smtn, Snapin,
Snrnp27, Snrpb, Snw1, Spink8, Spop, Spry1, Srsf5, Tacr1, Tagln, Tagln2, Tbca, Tbce, Tcea3, Tceal8, Tceal9, Tefm, Tfrc, Timm10, Timm17a, Timm8a1, Timp2, Timp4, Tmem126a, Tmem252, Tmem256,
Tmod1, Tnfrsf12a, Tnni3, Tomm20, Tpm1, Tpm4, Trappc5, Trim63, Trir, Tsc22d1, Tsen15, Tst, Ttc1, Txn1, Txndc15, Ube2b, Ube2g2, Ubxn6, Ugp2, Uqcc2, Use1, Uxt, Vps29, Vps51, Wdr18,
Xirp1

Down-regulated or lower (249):
Secisbp2l, Atp1b1, Ivd, Gja1, Ldb3, Kcna2, Rxrg, Myh11, Ldha, Mllt6, Stard7, Acox1, Atp5f1a, Cdc42, Tpt1, Pgap6, Nedd4, Cisd1, Mavs, Furin, Ptpn11, Tgoln2, Fos, Myadm, Sdhb,
Btbd1, Myh9, Pgam1, Dlat, Gpc1, Scn7a, Ldhb, Ccnt2, Rere, Id3, Sod1, Nrep, Hand1, Dusp7, Agrn, Nptxr, Rnf10, Hadhb, Cpt1b, Sf3b2, Sln, Copa, Rhobtb2, Rcan2, Nexn,
Sert1, Atp5mc2, Lrpprc, Mrfap1, Cxxc5, Adprhl1, Fem1b, Tnfsf12, Cep85, Arhgap21, Rbpms2, Rrp7a, Fat1, Rps8, Larp4b, Tmpo, Txnip, Atp2b1, Csde1, Lman1, Man2c1, Emc10, LOC690109, Ybx1, C1qbp,
Kansl2, Ppp1cb, Eln, Inpp5a, Plk2, Zeb1, Dst, Cand1, Kcnk3, Usf2, Rpl23, Lsm14a, Tmem82, Acadm, Slc12a7, Nlgn2, Anp32e, Ap2m1, Tmem38a, Ahdc1, Gpx3, Ip6k1, Pmpca, Kank1, Jade1,
Retsat, Tcp1, Alpk3, Tpd52l1, Dennd5a, Lamb2, Sox18, Fth1, Wsb2, LOC120101643, Plcg1, Jam2, Ctbp1, Man1c1, Ltbp4, Crat, Wdr13, Snx33, Trak1, Tspan3, C20h6orf136, Ppfibp1, Dlc1, Hspa5, Gask1b,
Poglut3, Plec, Pts, Arl2bp, Jup, Thada, Irf2bpl, Dock9, Nfe2l1, Dsp, Sdcbp, Cox18, C17h6orf62-ps1, Kti12, Cggbp1, Uqcrh, Uqcrc2, Fhl1, Dennd2b, Aldh6a1, Rela, Sptbn1, Klf4, Dynll1, Clpx,
Cdk11bl1, Tln2, Msl2, Egln1, Vim, Bri3, Col6a1, Rhot1, Tle5, Ciapin1, Trim35, Sypl1, Dync1li2, Rab11fip5, Hspb6, Acta1, Slc38a2, Obscn, Lamp1, Sorbs1, Aifm1, Samm50, Cryab, Csrp3, Zfp36l1,
G0s2, Sparc, Clic5, Fbxw5, Amfr, Acadvl, Trim72, Fblim1, Glul, Psmd2, Sorbs2, Tmed9, Nomo1, Suclg1, Coa5, Cox5a, Cs, Ankrd10, Hnrnpm, Nnt, Atp5mc1, Ets1, Hdac7, Rnpep, Cdv3l1,
Igfbp5, Mdh2, Calm3, Tln1, Arid2, Tjp1, Mims1, Vdac2, Afg3l2, Penk, Itgb1, Tns1, Coq10a, Rmnd5a, Vegfa, Pde4dip, Tmem65, Fabp1, Ccdc47, Echs1, Ehd1, Tmcc2, Slc25a4, Pcca, Ndufa3,
Ece1, Smpd1, Ddc, Miga2, Akt1, Pgk1, Flna, Sms, Ppp1r18, Rbbp7, Ddx6, Sparcl1, Phospho1, Mxd4, Bpnt1, Kat2b, Mfn2, Dusp2, LOC685548, Slain2, Pnrc1, Nfib, Ccdc141, Plpp3
